Organism: Homo sapiens
Source: Enrichr library HDSigDB Human 2021
Set type: gene signatures collected for Huntington's disease research
Resource: https://www.hdinhd.org/

Genes (193):
ABCA8, ABCA9, ACSM3, ACTC1, ACTN4, ADAMTS2, ADD3, AGTR1, AKAP12, ALG2, ANGPTL1, ANKRD1, ANKRD23, ANXA3, AOC3, AP2A1, AP4B1, APOD, AQP7, AQP7B, AQP7P3, ARMH4, ARPP21, ATF3, ATRIP,
BMP1, BMPER, C2CD5, CACNA2D3, CAVIN3, CCDC80, CD248, CDKN1A, CHIA, CHIC2, CHRNG, CHST7, CLEC4E, CLU, CMTM3, CNTNAP2, COL15A1, COL18A1, COL24A1, COL3A1, COL5A1, COL6A1, COL6A2, CPNE2, CRYBB1,
CSF1R, CXCL12, DAB2, DCN, DKK3, DMRTC1, DMRTC1B, DRAM1, DUSP7, DYRK1B, ELK4, ENPP2, EPN1, EVI2A, FOXO1, FSTL1, GADD45A, GCA, GLUL, GPC3, H2AC4, H2AC7, H2AC8, HP, HPN,
HPR, HR, HS3ST1, HSPA2, HTATIP2, HTRA1, IFT70A, IFT70B, IGF1, IGFBP4, IGFBP7, INSYN2B, ITGA11, KCNAB1, KCNC4, KCNF1, KCNK5, KDELR3, KRT6A, KRT6B, KRT6C, LAT, LGALS3, LOXL1, LRP11,
LSG1, LTBP4, MARCKS, MARS1, MDGA1, MDH2, METTL21EP, MFAP5, MGST1, MID1IP1, MMD, MMP2, MT3, MYBPC1, MYL4, NCBP3, NEK3, NEU2, NID1, NID2, NNAT, NTRK2, OR8D4, OSBPL10, PAH,
PCDHB5, PCOLCE, PCSK2, PDLIM2, PER1, PFN1, PLEKHF2, PLVAP, PMP22, PON1, PRKCI, PRKCZ, PRPF40A, PSAT1, PTPRE, RAB3D, RARRES2, RECK, RFXAP, RGL1, RIIAD1, RNF144A, RSPH1, SELENOI, SEMA3B,
SEPTIN8, SERPING1, SLC23A3, SLC24A3, SLC25A33, SLC66A3, SLC7A8, SLCO2B1, SLK, SLN, SMYD2, SNCG, SNX13, SPARC, SPATA24, SPON2, SRPX2, SRY, ST6GAL1, SVEP1, SYTL2, TCF7L1, TIAM1, TIAM2, TIMM10B,
TIMP1, TMEM45B, TNFRSF21, TNFSF13B, TPM3, TPST1, TRIM2, TRIT1, TSR2, TUBA1A, TUBA1B, UCHL1, VGLL4, VIM, VLDLR, VMP1, ZFP36L2, ZNF23

Gene list: Expression In HSALR 20B Myotonic Dystrophy Mice Treated With ASO 190401 Vs WT Mice GSE38962
Study: GSE38962
